Set: Glioblastoma Infected Zika Virus GSE102924 1
Species: Homo sapiens
Database: Enrichr library RNAseq Automatic GEO Signatures Human
Study: GSE102924
Set type: genes differentially expressed between conditions of a GEO RNA-seq study

Up-regulated or higher (250):
ACTA2, ACTG2, ADCY3, ADGRA3, ADISSP, ADRA2C, AHCY, AIF1L, AKAP1, AKT2, AL589743.1, ALDH3A2, ALG3, AMIGO1, ANKRD13B, ANKS6, ANP32A, ANTKMT, AP3M2, AP5S1, APEX1, ARMC6, ARPIN, ASAH1, ASB13,
B4GAT1, BBS2, BIVM, BOK, BRD3OS, C1orf216, CA14, CAMKV, CBLN1, CBS, CBX2, CDCA3, CDCA7, CDCA7L, CERS1, CGREF1, CH507-9B2.3, CH507-9B2.5, CHML, CHST10, CISD3, CKMT1B, CMTM4, CNNM3, COPG2,
COQ8A, CPNE7, CTD-2278I10.6, CXADR, DAG1, DCAF16, DCAKD, DELE1, DENR, DFFA, DGAT2, DGCR5, DHFR, DHODH, DKC1, DMAC2L, DPH2, DPYSL5, EARS2, EMG1, EXOSC6, FAM20B, FAM78A, FAM86EP, FBXL16,
FNDC10, FOXRED2, GALNT11, GATD1, GIT1, GLB1L2, GOLM1, GRIK3, GRIP2, GSTA4, H2BC18, HNRNPR, HYAL2, IFRD2, IGSF3, IL17RD, ING5, IPO5P1, IRAK1, KCNIP3, KCTD15, KLHL17, KLHL23, LCMT2, LMNB1,
LRATD2, LRFN4, LRRC20, LRRC56, MAGEF1, MAN1B1, MARVELD1, MAVS, MAZ, METTL13, MEX3A, MIMS2, MTARC1, MTERF2, MYORG, MZF1, NAGPA, NALF2, NCBP2, NLN, NOL12, NR2C2AP, OGFOD3, OGG1, ORC2,
OSGEPL1, P2RX5, PAQR4, PAQR6, PCMTD2, PDCD2, PDF, PDK2, PEX10, PFAS, PGAP2, PGAP3, PIGO, PKDCC, PLA2G12A, PLPP6, PMPCA, PNMA2, PNMA6A, PNMA8A, POLR1B, POLR1G, POLR3H, PPT1, PRKAR2B,
PRMT6, PRXL2B, PTDSS1, PTDSS2, PTK7, PTPN18, QTRT1, RAB15, RAP1GAP2, RASL10B, RBL2, RCCD1, REPIN1, RGMA, RGS19, RHBDL3, RNF207, RNFT2, RPRML, RPUSD1, RSAD1, RTL10, RTN1, SALL2, SCD5,
SCN4B, SECISBP2, SENP3, SEPHS1, SFRP1, SFXN4, SHROOM3, SIGMAR1, SLC19A1, SLC25A10, SLC25A32, SLC25A39, SLC27A4, SLC29A1, SLC35B2, SLC39A6, SLC43A1, SLC46A1, SLC47A1, SLC6A11, SLC7A2, SMARCC1, SMARCD2, SMIM45, SMIM7,
SMKR1, SOX12, SPOUT1, SPTBN2, SSTR3, SSU72, ST6GAL1, TAGLN, TBC1D14, TDP1, TELO2, TFAP4, TFDP2, THEM6, THRA, TIMCC, TIMM13, TMEM179, TMEM250, TMEM254, TMPRSS5, TMT1B, TRMT2A, TRMT61A, TSEN2,
TSPAN17, TTLL12, TWNK, UBTF, UFSP1, UNG, URM1, USP5, VMA21, VTI1B, WDR6, WDR77, WNT10B, WSCD1, WWC1, ZBTB12, ZBTB14, ZBTB47, ZDHHC22, ZDHHC9, ZFP62, ZNF33A, ZNF33B, ZNF587B, ZNF589

Down-regulated or lower (250):
SOCS1, TENT5A, FNDC3A, NPIPB5, RAB5A, RB1, FOSB, GABRE, SPTY2D1, IFI44, GORAB, ZNF654, HERC5, SELENOM, TSC22D2, KLF6, POLR2A, SMOX, PELI1, SLC9A8, LTN1, BCO1, TVP23C-CDRT4, USP18, CTC-487M23.8,
SLC7A5P2, MED15, GEM, SLC41A2, CCL4, TCF3P1, ATF3, TMF1, CREB3L2, TNFAIP3, DUSP8, CCT6A2P, KIAA1217, IRF1, BAG3, SYNE1, IGHEP2, NFKB2, ALDH1L1, SEC14L3, RAET1L, ANO9, OTUD1, MAP2K3, THUMPD2,
MAP3K14, ITGA5, DNAJB4, HERC6, OASL, CRELD2, AFF4, ARL5B, NUAK2, SDF2L1, DNAJB5, ZC3HAV1, WIPI1, NOD2, MYO1A, SEPTIN7P2, FBXO8, APOL2, PDGFA, NFKBIB, IFIT2, TENT2, ZNF627, AC141586.5, DERL2,
GBP4, IFIH1, PPP1R15B, EIF2AK3, CCDC144BP, ZEB2, APOL6, CCL2, MSANTD3, FAS, PTPRH, RNF19B, SDC4, IL32, HTR3E, PPP1R15A, DNAJC25, KRT7, NCF2, STX5, ANKRD33B, PLAAT4, NFKB1, GOLGB1, SEC24D,
BIRC3, PHC3, BCAR1, PLK3, TIAM2, LYSMD3, ZFAND2A, SLC7A5P1, SMIM14, RPS6P20, GADD45B, KLF4, TYW5, HSD17B7P2, DHX58, PPM1K, FBXO16, NFKBIA, DEPP1, NFAT5, OSBP, IFNL1, TOP1, TRA2A, FNDC3B,
CD274, ITPKC, OPTN, NKX3-1, TAC3, AC002398.9, RTP4, EGR4, N4BP1, PMAIP1, CYLD, COG3, IFIT1, DNAJB11, VXN, CCDC174, KCNN1, DNAJB9, ISG20, MAP1LC3B, RELB, NFKBIE, REL, CXCL3, TRIM5,
MXD1, DDX60, RP2, SYVN1, IRAK2, CCL5, RND1, DNAJC3, RP11-216P16.7, ZFP36L2, BCL10, IFIT3, CXCL11, NOCT, TNFSF9, CPM, WTAP, GMPPB, CDK2AP2, YJU2B, NEU1, BMS1P4, ATRNL1, HCFC2, MKRN4P,
CREB5, C3, CUBNP2, AARD, IGFBP6, DCAF4L1, STK40, CCNL1, PARP8, ETV3, CPEB3, FEM1C, ERO1B, ISG15, TSPYL2, TOB1, TRIM26, IFNB1, H3C9P, SEC24A, ACER2, RIGI, PARP14, NFIL3, ZNF274,
ZC3H12A, PLA2G4C, DNAJC1, LRCH1, MATN1, TNF, IL10RA, ULBP2, ZFP36, SEC23B, ING1, CPEB4, JAK2, CXCL8, CDKN2AIP, ABTB2, SELENOK, NFKBIZ, NFATC2, CD83, KDM6A, ZNF791, UVRAG, TDRD7, ZNFX1,
TRIM21, RRBP1, SELE, TRAF1, IFNL2, CXCL10, KIAA0513, TMEM39A, TNFRSF9, DYRK4, TIFA, C19orf67, FICD, JAZF1, MANF, GCA, HOXD10, LAMA3, DDIT3, CITED2, WHAMM, VCAM1, CCT6A3P, TXNDC11, ICAM1
